# HD Markers In Rat PC12 Cells GSE2602

Organism: Homo sapiens
Source: Enrichr library HDSigDB Human 2021
Set type: gene signatures collected for Huntington's disease research
Resource: https://www.hdinhd.org/

Genes (200):
A2M ACADM ACE ACLY ADD3 ADGRL2 AGTR2 ANXA1 ANXA2 ANXA2P2 ARPC1B ATF3 ATP2B2 ATP6V1B2 BCAT1 BHLHE40 BHLHE41 BIN1 BTG2 BUB1B C2CD4A C2CD4B CA5B CALML4 CALR
CASP2 CASP3 CCNB1 CD151 CDH22 CDK1 CDKN1A CFAP97 CISH CKB CNGA4 CNTF COL1A1 COL5A1 COXFA4L2 CRCP CSRP3 CTSL CTSV CXCL14 DCLK1 DGKA DLL3 DNMT1 DUSP1
DUSP6 DUT EAF1 EGR1 EHD4 EMP1 ENO1 ERRFI1 EZR FAM162A FKBP11 FKBP1A FKBP1C FLNC FOSL1 FXYD2 FZD1 G0S2 GABRA3 GADD45A GATA3 GCH1 GDF15 GFAP GFY
GNAS GPC6 GRINA GSTM1 GSTM3 GSTM5 H1-0 H2AZ2 HBEGF HLA-DMB HMGA1 HMGB2 HOXC8 HSPA1A HSPA1B HSPA1L HSPA5 HSPB1 ID1 IDH2 IER3 IFRD1 ILKAP IMMT JUN
JUND KCNC4 KCNK3 KIAA0930 KIFC1 KLF4 KLF6 KRT18 KRT8 LAMA5 LGALS3 LMNA LPL MAP1A MAP2 MAP3K8 MAPK9 MCM6 MCM7 MDM2 MSH2 MSN MTMR10 MVP MYADM
MYBPC1 NAT8 NAT8B NDRG2 NFIB NFKBIA NINJ1 NR2F2 NR3C1 NRN1 NUP54 NXPH4 PAM PCNA PEA15 PHOX2A PLAT PLAUR POLD1 POLR3K PPP1R15A PRDX6 PRKAR1B PSAT1 PSMB9
PTTG1 PTTG2 PTTG3P RAB3C RACGAP1 RALA RASA2 RCN3 RDH10 RET RHOB RIPK3 RPA2 RPA3 RPS6KA1 RRAD S100A10 S100A4 SCT SDC1 SDCBP SH2B3 SLC15A4 SLC29A1 SLC41A2
SLC6A6 SLC75A1 SLFN12 SLFN12L SPR SRD5A1 SSTR5 STMN4 SULT2A1 SYT4 TIMELESS TMEM53 TMPO TOP2A TTR TUBA4A TXNIP UCK2 UNG VAT1 VEGFD VGF WDR62 YWHAG ZNF697

Study: GSE2602
